# LJP006 HS578T 24H-saracatinib-1.11

Organism: Homo sapiens
Source: Enrichr library LINCS L1000 Chem Pert
Set type: genes differentially expressed after treatment with a drug or compound
Resource: https://clue.io/

Up-regulated or higher (76):
- IFI6 (interferon alpha inducible protein 6)
- AKR1C1 (aldo-keto reductase family 1 member C1)
- SELENOP (selenoprotein P)
- CLEC3B (C-type lectin domain family 3 member B)
- AGTR1 (angiotensin II receptor type 1)
- ZNF395 (zinc finger protein 395)
- AKR1C3 (aldo-keto reductase family 1 member C3)
- AHNAK2 (AHNAK nucleoprotein 2)
- NRN1 (neuritin 1)
- LAPTM4B (lysosomal protein transmembrane 4 beta)
- L1CAM (L1 cell adhesion molecule)
- ORC1 (origin recognition complex subunit 1)
- ATP2B4 (ATPase plasma membrane Ca2+ transporting 4)
- ARL4C (ARF like GTPase 4C)
- MAPKAPK3 (MAPK activated protein kinase 3)
- SERPINF1 (serpin family F member 1)
- HPGD (15-hydroxyprostaglandin dehydrogenase)
- ZMIZ1 (zinc finger MIZ-type containing 1)
- CEBPD (CCAAT enhancer binding protein delta)
- IFITM3 (interferon induced transmembrane protein 3)
- TNFSF10 (TNF superfamily member 10)
- CCNG1 (cyclin G1)
- ELF1 (E74 like ETS transcription factor 1)
- HLA-C (major histocompatibility complex, class I, C)
- CTSK (cathepsin K)
- CCNG2 (cyclin G2)
- CREG1 (cellular repressor of E1A stimulated genes 1)
- GLUL (glutamate-ammonia ligase)
- UBE2L6 (ubiquitin conjugating enzyme E2 L6)
- C1S (complement C1s)
- PIK3R1 (phosphoinositide-3-kinase regulatory subunit 1)
- ZNF91 (zinc finger protein 91)
- C1RL (complement C1r subcomponent like)
- CX3CR1 (C-X3-C motif chemokine receptor 1)
- ADH5 (alcohol dehydrogenase 5 (class III), chi polypeptide)
- ANXA1 (annexin A1)
- LGALS3BP (galectin 3 binding protein)
- MATN2 (matrilin 2)
- IFITM2 (interferon induced transmembrane protein 2)
- GATA3 (GATA binding protein 3)
- RPL31 (ribosomal protein L31)
- SP110 (SP110 nuclear body protein)
- A2M (alpha-2-macroglobulin)
- C1R (complement C1r)
- EAPP (E2F associated phosphoprotein)
- VPS28 (VPS28 subunit of ESCRT-I)
- PPL (periplakin)
- SYNE3 (spectrin repeat containing nuclear envelope family member 3)
- SULT1A1 (sulfotransferase family 1A member 1)
- ASS1 (argininosuccinate synthase 1)
- GAS1 (growth arrest specific 1)
- MTSS1 (MTSS I-BAR domain containing 1)
- CXCL14 (C-X-C motif chemokine ligand 14)
- GPM6B (glycoprotein M6B)
- BEX3 (brain expressed X-linked 3)
- TMT1A (thiol methyltransferase 1A)
- ANXA4 (annexin A4)
- CFB (complement factor B)
- CLU (clusterin)
- TGFBR3 (transforming growth factor beta receptor 3)
- QPRT (quinolinate phosphoribosyltransferase)
- DCLK1 (doublecortin like kinase 1)
- TNS3 (tensin 3)
- PRDX2 (peroxiredoxin 2)
- HLA-A (major histocompatibility complex, class I, A)
- AHR (aryl hydrocarbon receptor)
- ENPP2 (ectonucleotide pyrophosphatase/phosphodiesterase 2)
- ANGPTL2 (angiopoietin like 2)
- IFITM1 (interferon induced transmembrane protein 1)
- ITM2A (integral membrane protein 2A)
- SH3BGRL (SH3 domain binding glutamate rich protein like)
- AGT (angiotensinogen)
- SH3BP5 (SH3 domain binding protein 5)
- GDPD5 (glycerophosphodiester phosphodiesterase domain containing 5)
- HOXA5 (homeobox A5)
- HAL (histidine ammonia-lyase)

Down-regulated or lower (67):
SFRP4, DACT1, LAMA3, ID1, CDH2, HBEGF, CCND1, PDLIM5, PMEPA1, CEACAM6, LYN, AKAP12, ACTC1, FGF2, ZBTB18, TSPAN8, NRG1, SLN, LTBP2, EFEMP1, SLC4A4, LMCD1, EDN1, GLIPR1, MALL,
KRT7, NEDD9, ALOX5, INHBA, CCN2, TFPI2, CXCL1, TPM1, CXCL8, HES1, SRGN, RARRES1, TGM2, NUP58, PROM1, SERPINE1, FERMT2, ID3, CASP10, BCL2A1, MUC5B, UAP1, PENK, COL5A1, LAMP3,
CYTH1, ATP1B1, DKK1, PTHLH, SMAD7, TNFAIP3, SEL1L3, GADD45B, LIMCH1, RGS5, IGHD, IER3, PLAUR, OXTR, PSME4, BHLHE41, ALCAM
